Organism: Homo sapiens
Source: Enrichr library MCF7 Perturbations from GEO
Set type: genes differentially expressed in MCF7 cells after a perturbation
Resource: http://www.ncbi.nlm.nih.gov/geo/

Up-regulated or higher (140):
- XCL2 (X-C motif chemokine ligand 2)
- PLAAT4 (phospholipase A and acyltransferase 4)
- PRLR (prolactin receptor)
- ELOVL6 (ELOVL fatty acid elongase 6)
- CLEC18A (C-type lectin domain family 18 member A)
- IFNL1 (interferon lambda 1)
- IFIT2 (interferon induced protein with tetratricopeptide repeats 2)
- TGFB1 (transforming growth factor beta 1)
- RERG (RAS like estrogen regulated growth inhibitor)
- COX6C (cytochrome c oxidase subunit 6C)
- ACSS3 (acyl-CoA synthetase short chain family member 3)
- IGHD (immunoglobulin heavy constant delta)
- STOX1 (storkhead box 1)
- TNIK (TRAF2 and NCK interacting kinase)
- FAM153B (family with sequence similarity 153 member B)
- FAR2P1 (fatty acyl-CoA reductase 2 pseudogene 1)
- RBM24 (RNA binding motif protein 24)
- TXLNB (taxilin beta)
- CLEC3A (C-type lectin domain family 3 member A)
- LNX2 (ligand of numb-protein X 2)
- ARL11 (ARF like GTPase 11)
- H2BC3 (H2B clustered histone 3)
- ITPK1 (inositol-tetrakisphosphate 1-kinase)
- NBPF6 (NBPF member 6)
- MME (membrane metalloendopeptidase)
- PLK2 (polo like kinase 2)
- PCED1B (PC-esterase domain containing 1B)
- AFF3 (ALF transcription elongation factor 3)
- PMP22 (peripheral myelin protein 22)
- LOC102724862
- NFIA (nuclear factor I A)
- DHRS2 (dehydrogenase/reductase 2)
- MLLT11 (MLLT11 transcription factor 7 cofactor)
- RAB31 (RAB31, member RAS oncogene family)
- MIR520B (microRNA 520b)
- SGCG (sarcoglycan gamma)
- LOC653653
- CA8 (carbonic anhydrase 8 (inactive))
- RGS16 (regulator of G protein signaling 16)
- CCN5 (cellular communication network factor 5)
- KCNE4 (potassium voltage-gated channel subfamily E regulatory subunit 4)
- ST8SIA4 (ST8 alpha-N-acetyl-neuraminide alpha-2,8-sialyltransferase 4)
- OBP2A (odorant binding protein 2A)
- RHOH (ras homolog family member H)
- SYNPO2 (synaptopodin 2)
- RNF43 (ring finger protein 43)
- NKAIN1 (sodium/potassium transporting ATPase interacting 1)
- LMCD1 (LIM and cysteine rich domains 1)
- CDH11 (cadherin 11)
- IFITM1 (interferon induced transmembrane protein 1)
- DNAJC12 (DnaJ heat shock protein family (Hsp40) member C12)
- MMP16 (matrix metallopeptidase 16)
- KYNU (kynureninase)
- GDAP1 (ganglioside induced differentiation associated protein 1)
- OR5AK2 (olfactory receptor family 5 subfamily AK member 2)
- LPIN1 (lipin 1)
- EPHA3 (EPH receptor A3)
- RGS22 (regulator of G protein signaling 22)
- SFN (stratifin)
- ARHGAP36 (Rho GTPase activating protein 36)
- LINC00052 (long independently transcribed non-coding RNA 52)
- ABCD1 (ATP binding cassette subfamily D member 1)
- CTSZ (cathepsin Z)
- PRPH2 (peripherin 2)
- PLCXD1 (phosphatidylinositol specific phospholipase C X domain containing 1)
- SEC24D (SEC24 homolog D, COPII component)
- SLC39A8 (solute carrier family 39 member 8)
- ENOX1 (ecto-NOX disulfide-thiol exchanger 1)
- PREX1 (phosphatidylinositol-3,4,5-trisphosphate dependent Rac exchange factor 1)
- JPH1 (junctophilin 1)
- GALM (galactose mutarotase)
- GAL3ST4 (galactose-3-O-sulfotransferase 4)
- RNU1-28P (RNA, U1 small nuclear 28, pseudogene)
- THBD (thrombomodulin)
- HP (haptoglobin)
- NBPF8 (NBPF member 8)
- ELOVL5 (ELOVL fatty acid elongase 5)
- NXPE3 (neurexophilin and PC-esterase domain family member 3)
- NPY1R (neuropeptide Y receptor Y1)
- ACRV1 (acrosomal vesicle protein 1)
- WIPF1 (WAS/WASL interacting protein family member 1)
- TMTC1 (transmembrane O-mannosyltransferase targeting cadherins 1)
- MAOB (monoamine oxidase B)
- CPE (carboxypeptidase E)
- C2 (complement C2)
- LPCAT2 (lysophosphatidylcholine acyltransferase 2)
- IQCF2 (IQ motif containing F2)
- AMIGO2 (adhesion molecule with Ig like domain 2)
- ATRNL1 (attractin like 1)
- SRGAP1 (SLIT-ROBO Rho GTPase activating protein 1)
- SCARNA7 (small Cajal body-specific RNA 7)
- CD22 (CD22 molecule)
- CPM (carboxypeptidase M)
- BCL2 (BCL2 apoptosis regulator)
- KCNMA1 (potassium calcium-activated channel subfamily M alpha 1)
- MYLIP (myosin regulatory light chain interacting protein)
- LIN7A (lin-7 cell polarity scaffold A)
- DNM1 (dynamin 1)
- SERPINA5 (serpin family A member 5)
- SCML1 (Scm polycomb group protein like 1)
- SLC25A21 (solute carrier family 25 member 21)
- SNORD50B (small nucleolar RNA, C/D box 50B)
- EFEMP1 (EGF-like fibulin extracellular matrix protein 1)
- IRX3 (iroquois homeobox 3)
- RTN4RL1 (reticulon 4 receptor like 1)
- CCDC170 (coiled-coil domain containing 170)
- CGAS (cyclic GMP-AMP synthase)
- HSPB8 (heat shock protein family B (small) member 8)
- STC1 (stanniocalcin 1)
- GULP1 (GULP PTB domain containing engulfment adaptor 1)
- VDR (vitamin D receptor)
- STAT6 (signal transducer and activator of transcription 6)
- KITLG (KIT ligand)
- PRDM1 (PR/SET domain 1)
- FKBP10 (FKBP prolyl isomerase 10)
- TFPI (tissue factor pathway inhibitor)
- BST2 (bone marrow stromal cell antigen 2)
- PLCXD3 (phosphatidylinositol specific phospholipase C X domain containing 3)
- CRYBG1 (crystallin beta-gamma domain containing 1)
- TEX14 (testis expressed 14, intercellular bridge forming factor)
- RASSF5 (Ras association domain family member 5)
- XAGE5 (X antigen family member 5)
- ACP7 (acid phosphatase 7, tartrate resistant (putative))
- SNX10 (sorting nexin 10)
- NPY5R (neuropeptide Y receptor Y5)
- OR14C36 (olfactory receptor family 14 subfamily C member 36)
- RBMS2 (RNA binding motif single stranded interacting protein 2)
- FRK (fyn related Src family tyrosine kinase)
- RNU5F-1 (RNA, U5F small nuclear 1)
- PPM1N (protein phosphatase, Mg2+/Mn2+ dependent 1N (putative))
- PADI3 (peptidyl arginine deiminase 3)
- KCNK2 (potassium two pore domain channel subfamily K member 2)
- CCL5 (C-C motif chemokine ligand 5)
- CLSTN2 (calsyntenin 2)
- TRIB2 (tribbles pseudokinase 2)
- NEU1 (neuraminidase 1)
- CSTA (cystatin A)
- OR1D5 (olfactory receptor family 1 subfamily D member 5)
- GALNT6 (polypeptide N-acetylgalactosaminyltransferase 6)
- LINC00312 (long independently transcribed non-coding RNA 312)

Down-regulated or lower (459):
LRRC37A2, ADD3, TMBIM1, PHLDA1, SMPDL3A, CFL2, SAMD9, RHOU, GALNT4, SHH, HLA-DRB4, EGFR, CAMK2D, CRY1, FER1L4, HLA-DQB1, GOLGA8S, LINC00268, TRIM38, AGR3, PLXND1, BMP7, FAHD2B, PPFIBP2, IL1R1,
CDK6, UPK3A, RNF122, TOX3, HMCN1, GLIPR2, PALS2, EML1, RNF125, RNU5B-1, RCN1, VSNL1, PLCD3, MTARC2, PPARG, TAP1, CENPV, NREP, CEACAM8, TNFAIP3, ARAP2, ATP1B3, SEPTIN14P20, CA2, RUNDC3B,
SLC10A5, UBD, PDE8B, MTERF2, DCBLD1, GPNMB, DUSP10, MAPK10, BPIFA4P, ANXA1, NUAK1, CDC42EP3, LUZP2, TSPAN6, AKR1C3, BAIAP2L1, SNORA2B, RDX, ARRDC4, HSP90AA2P, RCAN3, SLIT2, PAK1, RAPGEF2, SNORD45C,
TLE4, ZNF704, AGR2, ARHGAP26, KRT20, SLC5A12, OCR1, PGM2L1, CORO1A, SNORD25, CHML, DUSP19, BCAS1, UPK1B, CXCL16, SGMS2, KCTD10, SLC29A4, GPR63, KCNMB3, RASSF2, HLA-DRB3, STS, PRICKLE1, KDM7A,
SASH1, SNORD20, GCOM1, FBXL19-AS1, RPRM, FIGN, SCIN, SPTBN2, GJA1, SNORA15, TNFRSF21, ZNF230, ELAPOR1, GASK1B, NR4A3, MALL, PCDH10, LYRM9, UPK1A, FBXO32, AKR1C1, PLA2G2A, CCZ1B, S100P, EPAS1,
PLBD1, SNORD62A, DEFB126, HYCC1, NEB, RIOX2, PANK2, KRT86, S100A14, ZNF433, EDN1, LAMC2, APPL2, ZNF222, CKAP4, NR5A2, GRHL3, EGR1, IMMP2L, STPG1, BNIPL, ADGRL2, CCDC68, UBE2E2, MPV17L,
SNORA23, NPAS2, CAMK2N1, ALDH3A1, ACTR3C, HCAR1, OR2A4, PLAC1, RNF217, TYRP1, DKK1, P2RX4, SCUBE2, SPRR3, CCDC83, ABCA1, EBLN2, HS3ST5, ALOX5, DPPA3, OLFM2, SLC41A2, SLC2A12, BRINP3, RLN2,
SEPTIN10, CLIC3, PSG7, GUCY1A1, ARSJ, ZNF204P, TMEM263, TXNIP, PXDN, BMP5, GABRP, TP63, SALL4, SPRY1, ANXA3, GUCY1B1, MGLL, MCOLN3, CAPN5, LIPH, CYRIA, SEMA3A, LIMCH1, THBS3, KIF13B,
C1orf116, LINC02899, FARP1, GOLM1, VPS50, PTPN21, SAMD13, KCNMB4, PAG1, PLPP1, AGAP9, PRDM4, RBM11, DRAM1, SEMA5A, NANS, ITM2A, TMEM67, STRIP1, GLRA3, ZNF597, SSH1, ADGRG2, SNORA22, ID4,
CDC14B, RGPD8, ALCAM, CACNG4, GPRIN3, TBC1D3B, ELF5, GNA14, INHBA, IL20RA, DGKA, SEMA3D, ETFDH, SART3, STK38, GALNT12, UTP20, ERRFI1, LGALSL, ZNF583, KLF7, SLFN5, SOAT1, PRG4, KRT81,
LAMB1, H19, JAKMIP2, SLC35C1, ERV3-1, SLC2A10, HLA-DRA, PDK4, SLC47A1, LOC84214, ABCC4, MPPED2, IQCK, ZNF804B, ARHGAP42, TSPAN5, PCDHB14, CCDC88C, SYTL4, SELL, CXADR, CAPN9, ACER2, CEACAM6, MIR503,
AQP3, PLD1, IKZF2, LRRN1, KLK6, NCR3LG1, CAPS, MATN3, ERP27, ZNF625, KLHL4, CD36, RAB27B, SPINK1, ZNG1E, TNFAIP8, GNPTAB, RAPGEF5, CAV1, TCP11L2, C6orf141, FLJ45950, IFT122, SGK1, LINC00885,
PCDHB13, AMTN, FHDC1, CMYA5, BPIFB1, PYGO1, SOX2, SNORD115-38, FYN, RFTN2, UGT1A10, SNORD77, FZD5, LOC100130428, OXGR1, SLC9A2, DUSP4, UBE3B, LDHB, SPINK7, SPTLC3, DAB2, BBS5, CEACAM5, PHOSPHO2,
DHRS3, ANKRD22, SLC1A1, PTGER4, ART4, BMPR1B, CNN2, KIT, SCARNA4, VAV3, ZNF605, EPHA1, KCNK5, MAML2, LOC440173, BEND7, ACVR2A, TES, CAV2, LRP12, GRB14, PLXNA2, SPATA17, FLRT3, FAT4,
NOPCHAP1, GNG4, NAP1L2, TGFB2, PXDC1, TMEM229B, NMI, SLC37A3, IL4R, TNFSF10, FGD6, NTN4, GLTP, PPM1K, PDE5A, GPX2, MID1, SLC14A1, DOCK11, PKP1, CDK14, CD58, CRAT, LIMA1, LHFPL2,
OCLM, RNF144A, ITGB6, AKR1C2, SPRY4, EPB41L4A, ID1, EPHA6, MEIS1, NEK6, ZNF234, RLN1, ICA1, CDKL5, DSC2, SLC44A3, NEGR1, PLEKHM3, CAPG, PLLP, KRT80, MMD, LOXL1, GCNT4, MIR103B2,
HPGD, UPK2, KLHL13, BTBD3, PPM1L, LRRC37A3, UPK3B, CCNA1, LYN, RNF128, TMC7, LOC100129434, ZNF208, SORCS2, GUSBP2, PLA2G10, EFNA5, ITGA6, PPP2R2B, CAPN13, DEFB121, PKIA, B3GNT5, IGFBP3, PSD3,
DIO2, SDC2, IGFBP5, LEF1, KRT83, PCDHA4, MUCL1, PCDHB8, ZNF30, NME5, GSN, HLA-DRB1, CD109, SAT1, SYT10, ERBB4, CTSV, RAB3B, EML5, ABCC3, SERPINB5, KLHL24, PLEKHH1, ZNF804A, NECTIN3,
HLA-DOB, HDX, AREG, DOCK4, SULF1, CD44, IL6ST, KLK11, SLC44A5

Gene set: 14-3-3 overexpression GSE37139 mcf7:434
Study: GSE37139
